Gene set: CPC006 WSUDLCL2 6H-tyrphostin ag 1478-56.78
Species: Homo sapiens
Database: Enrichr library LINCS L1000 Chem Pert
Set type: genes differentially expressed after treatment with a drug or compound
Resource: https://clue.io/

Up-regulated or higher (90):
ABCA5, ADAMTS8, ALDH6A1, ANAPC5, APBB2, APMAP, ASAP2, ASCC3, ATP2B3, ATP6V0A1, BCAR3, C2CD5, C5, CA14, CASKIN2, CAST, CBLL1, CCDC33, CCL18, CCNC, CCND2, CD33, CD7, CDC14B, CDHR1,
CDKL3, CGREF1, CLOCK, CLPP, CNOT4, COA1, COCH, COX7A2, CYB561, CYP2A7, DDB1, DENR, DNMT1, DPYSL4, EID1, ENPP1, EPHX2, EPS8, ERLIN1, ESYT1, FBXO9, GJD2, GNAI2, GNAT1, GPER1,
HNRNPA3, HR44, IER3, IFRD1, IGF2R, IGFALS, IL6ST, INHBE, IPO9, JUN, LHFPL6, LOXL2, MTCL1, NFIB, NPBWR2, NPHP4, NPHS1, PDE4DIP, PHC1, PMP22, PPIA, PPP2R5D, QKI, RAD50, RASA1,
REEP4, RELB, SKP1, SNHG20, TAF1A, TCP11L1, TGFB2, TMEM230, TPI1, TRAPPC3, TRIM13, UCP3, WNT7A, WSB2, ZNF512B

Down-regulated or lower (70):
ABHD2, ALOX5, ARTN, ASIC2, ATP2B2, ATP5F1D, ATXN10, ATXN7L1, BDH2, BMP2K, CA4, CACNB1, CASP3, CD8A, CDK7, CEP290, CEP57, CHAT, CHMP6, CORO1A, CREM, CTRL, CYP3A43, DDR1, DNAH9,
DPP6, DPY19L2P2, DSG2, EGR1, EHD3, EIF5, ESR1, FAM149A, FKBP4, FPGS, FZD5, GABPB1, GAPDH, GAS2, GBX2, GOLGA1, GPR153, GRN, H2AC16, HDAC6, HEMK1, HNRNPL, HS3ST1, ICOS, ITSN1,
KAZALD1, KLHL21, LARP1, LPGAT1, MTMR7, NQO2, NTRK2, PAIP1, PIK3C3, PLA2G4A, PUS7L, RIMS2, RPP38, SESN1, SPEN, ST6GAL1, TIMM9, TLE1, UTP25, ZSCAN18
